Gene set: 5-Fluorouracil_SW 1088
Species: Homo sapiens
Database: Harmonizome dataset Tahoe Therapeutics Tahoe 100M Perturbation Atlas
Description: 5-Fluorouracil perturbation in SW 1088 cell line (Tahoe Therapeutics)
Set type: drug perturbation
Association: gene-drug perturbation associations by differential expression of gene following drug perturbation
Measurement: gene expression by RNA-seq

Increased expression (100):
VIM, AGAP1, CD44, PTMA, ARL6IP1, CDH13, ITGA2, PTGES2, PDIA6, HNRNPC, CXCL8, TMEM158, SPARC, TAF15, IGFBP7, PRKRIP1, SEC31A, P4HA1, PTGS2, HERPUD1, SLC4A7, CALM2, TFG, GOLGB1, GPBP1,
TPR, RALA, PTN, ZNF207, IQGAP1, DIAPH3, COG6, PTK2, CDK6, MTDH, FMNL2, GOLGA4, B2M, MYADM, AKAP12, TMSB10, CNOT1, IL6, SEC24A, PPFIBP1, DSCAM, ARRDC3, SBF2, COPA, TMEM165,
SPTBN1, SETX, PAPOLA, SEC24D, PRPF40A, PTPN12, ANKRD11, STK17A, CLIP2, JMJD1C, ZCCHC7, CHD9, METTL15, NUCKS1, BIRC6, BAZ2A, MAP4K3, RAB1A, SLC25A37, SYNE2, JARID2, CD99, DCAF6, CAB39, ADNP,
PIBF1, UMAD1, WDFY2, AKAP13, HNRNPD, LIMS1, MSN, DLG1, NCAPG2, KMT2E, RABGAP1, GIGYF2, EDIL3, TNPO3, WASF2, MAP1B, MT2A, NAV2, XPO6, KPNB1, BMPR2, HNRNPA1, NSMCE2, TENT2, STC1

Decreased expression (100):
HSPA5 PRELID2 HIF1A COL1A2 SEMA5A CYP1B1 FBXO11 LDHA GBE1 H3-3B HIBADH TAX1BP1 CALD1 HLA-B AUTS2 CAMTA1 VCL PDE4D MARCKS TPT1 SUCO RNF216 ANXA2 SQSTM1 KCNMA1
MEF2A TRA2A SLC8A1 SLC2A1 SLC6A6 UBE2D3 MYH9 SLC16A1 ANO6 RUNX1 MYOF SHB POLR2A UBE2H COL6A2 NDFIP1 SPAG9 KDM5B RPL11 LCOR ELF2 GLS2 SMAD3 RPL35A TGFBI
TAF1D TSPAN9 LMNA INHBA FAM162A EPAS1 RYK RBMS3 LGALS3 KLF7 ERBIN ZMIZ1 TENT5A GAPDH SCD LOX DENND4C RYBP ANKRD12 KLC1 SNAP25 AHR SERPINE2 ASCC3 ARHGAP35
PDZD2 NDRG1 ANKRD28 ABHD12 JAG1 SOD2 TARS1 SNX13 ZFC3H1 CRIM1 IFRD1 MAPK8 PKM ATRX LMAN2 PALLD ATP13A3 IFIT3 MTREX ABCA1 ROBO1 ARSJ PTPN14 RPS27A BPTF
